Up-regulated Genes In DCLK3<WT> Vs DCLK3<K543M> Overexpressing Neurons GSE104091
Mus musculus, Enrichr library HDSigDB Mouse 2021

Study: GSE104091
Set type: gene signatures collected for Huntington's disease research
Resource: https://www.hdinhd.org/

Genes (33):
Rttn, Hmgb2, Top2a, Hjurp, Rrm2, Mki67, Lamb2, H2ac4, Mbd6, Rftn2, Inava, Mcm3, Anxa5, Cenpf, Kcnh8, Cdk1, Ccnb2, Cdk2, Rab13, H2ac13, B2m, Pdpn, Birc5, Slc1a3, H2ac22,
H3c13, Zwint, Tfpi2, Bdh2, Lrrc17, Cd226, Gng5, A2m
